Organism: Homo sapiens
Source: Enrichr library LINCS L1000 Chem Pert
Set type: genes differentially expressed after treatment with a drug or compound
Resource: https://clue.io/

Up-regulated or higher (57):
EP300, GTPBP8, AMT, APOBEC3A, AOX1, BTF3P11, DSG2, CARD10, ADH5, YME1L1, NFIL3, ASH1L, FAS, COPZ2, ERGIC3, RAD50, ASB4, BNC2, PTK2B, C6orf62, APOC1, ACAD8, AKR7A2, CASKIN2, GABRB3,
CD81, IQSEC3, ADA, UBQLN2, FOXM1, AMZ2, DBP, HIF1A, CLN3, APOC4, ANXA2P1, CREB1, PECR, ABCA1, DUSP22, APEH, ENDOU, BATF, RTN3, ADCYAP1, BAIAP2, CYP2A7P1, MLEC, BRCA2, ATP2B1,
MISP, ANKRD12, ETV2, ACTL7A, CDC42EP1, GAPDH, ASGR2

Down-regulated or lower (173):
ABHD2, ACOT13, ACTA1, ACTB, ACTR5, ADAM5, ADCY1, ADGRE3, AGXT, AKAP8L, ALAD, ALOX12, ALOX12B, AMBRA1, AMD1, AMH, ANKHD1, ANKLE2, ANKRD12, ANKRD2, ANKRD27, ANKRD36BP2, ANXA3, ANXA5, AP4S1,
APAF1, APOA1, APP, APPBP2, ARAP3, ARHGAP26, ARHGDIB, ARHGEF10, ARHGEF40, ARL1, ARMC8, ARSB, ASB1, ASNS, ASS1, ASTN1, ATP5MJ, ATP6AP2, ATP6V1D, ATP8B4, B4GALT4, BACH1, BAD, BCAR3, BCL6,
BICC1, BTN3A1, C2CD2, CACNA1I, CACNG1, CAMK2G, CASP3, CD47, CD7, CD84, CD86, CDC42EP3, CDH18, CDKL5, CDKN1C, CENPA, CES3, CFHR4, CHKA, CHRNA4, CIC, CLDN9, CLINT1, CNTLN, COA1,
COL4A6, COL5A1, CRYBB1, CXCL1, CYP2D6, DAXX, DBN1, DCAKD, DDOST, DDR1, DEGS1, DIO2, DLX4, DNAJC9, DOCK6, DPAGT1, DUSP3, EED, EGFR, EIF4EBP1, EIF4G1, ELMO1, ELOC, ERI2, FCAR,
FERMT2, FGF18, FGFR2, FLJ11292, FOLH1, FRAT1, FRAT2, FUBP1, FUT2, FXYD3, GABRA5, GABRG2, GARNL3, GAS7, GFI1B, GK, GMIP, GNAS, GNB3, GORASP2, GPATCH3, GPM6A, GPR25, GPX7, GRK3,
GTF2A1, GUCA2B, GUCY1A2, H1-1, H2AC4, H2AC6, H2AC8, H2AZ2, H2BC5, H2BC9, HAL, HAMP, HNRNPC, HPCA, HROB, HYOU1, IL1B, IMPDH1, JMJD6, KIFBP, LSR, MYL9, NENF, NT5DC2, OXCT1,
PAFAH1B3, PCMT1, PIP4K2B, PRUNE1, PSME2, PTK2, PTPN21, PTPRC, QKI, RPN1, SACK1E, SATB1, SMC4, STAT5B, TFDP1, TGFBR2, TIMM17B, TOR1A, ZC2HC1C, ZNF783, ZNF79, ZNHIT2, ZNHIT6

Set: CPC016 MCF7 24H-devazepide-10.0
